# SLC30A8

Organism: Homo sapiens
Source: Harmonizome dataset LINCS L1000 CMAP CRISPR Knockout Consensus Signatures
Set type: gene perturbation
Association: gene-gene associations by differential expression of gene A following perturbation of gene B
Measurement: gene expression by L1000 assay

Increased expression (250):
RPS4Y1, OLFM4, SRGN, PUF60, AKR7A2, EPHB2, USP7, PLAT, SCG5, TYRP1, GPM6B, S100P, MRPS16, FAR2, QKI, SAMSN1, NSL1, RNASE1, SPON1, PIR, RPA3, ERLIN2, CLGN, CLIC5, MLF1,
MDK, GCA, ICAM2, GPR183, EIF1AY, ANO10, GPM6A, KLK6, BCL2A1, HMGB3, DACH1, MS4A4A, PLP1, ADIRF, GGH, LAGE3, SLC26A3, CPVL, RNASE6, PLGRKT, SLC22A4, GIMAP6, SELL, IFITM1, EFNB2,
CD302, ID1, EVI2A, SLC39A4, AOC1, PRKCA, DPYD, VCAM1, AGA, CLCA1, MATN2, THYN1, ITM2C, MSLN, SORL1, LCN2, DEFA5, PELI2, RNF144A, TADA2A, F8, REG3A, SNX11, ALOX5, FCGBP,
NPTX2, TMSB15A, NMU, DDHD2, LAPTM4B, HSDL2, DOK5, MNDA, DEFA6, CLEC4A, L1TD1, KDM5D, CHN2, RARRES1, C8orf33, ARL3, MS4A6A, ANOS1, FCGR2A, PDE2A, CDH3, DET1, PTPRD, HEPH, HBB,
IL15, TSNAX, PPA2, TM6SF1, SCRG1, KCNE4, MT1F, ADD3, FPR1, WT1, PLBD1, ABCC4, FTO, LGALS1, FABP1, CETN2, EIF4EBP1, CLU, ARID4A, CDC42EP3, HERC5, COX7B, CD300A, LZTFL1, GINS2,
HPF1, ALCAM, TXNDC9, JCHAIN, ELOVL6, UGT2B17, PON2, ATRAID, CLEC7A, NAP1L3, LYPD1, ITGA4, NDUFA9, PRKD1, PLN, LGR5, HILPDA, CDCA4, SIRT5, TMEM38B, ACE2, SLC30A9, ATP1A2, CBR3, ASH2L,
CLC, PITX3, POLE2, DDX11, XPNPEP1, C5AR1, MDFIC, CDH17, ID4, C1orf54, LGALS13, ENTPD1, STON1, PMP2, CPQ, PBX1, RASSF2, CYBRD1, MCUR1, KRT20, NSG1, BCHE, CCNB2, FAM107A, LDLRAD4,
PEX2, RGS1, TCFL5, MNAT1, SKP1, CSGALNACT1, SELENOW, MAP2K6, PRKCQ, AKR1C3, DACT1, FUT8, FKBP1B, RNASE2, CSTPP1, FCGR3B, ZBED8, DLGAP5, CD36, EFCAB11, SATB2, GSTO1, POGLUT2, GMFG, CTSK,
RHOBTB1, PPP2R3C, AQP9, AIF1, SLC37A4, DCXR, MFAP3L, MGAM, PBLD, HCLS1, GLIPR1, BST1, TST, PCK1, NUDT4, CEACAM5, PAK1, SNCA, ICAM3, NEK4, FOXF1, PRIM1, SPCS3, IFT27, CPA3,
SETMAR, TOX, PRKACB, PCP4, NACC2, TEAD4, MAGEA3, LY86, SPARCL1, CSTF2T, LYRM1, LST1, CASP10, CTSS, GUCY1B1, CFH, MUC16, TNNT1, NTS, VBP1, IFT52, GREM1, LRRC17, HMMR, SORT1

Decreased expression (250):
XIC, NFATC3, PERP, SERPINB2, KRT19, ADM, NEAT1, AZGP1, CITED2, IKBKE, DSP, PEG10, KRT15, RND3, CCNA2, MYO1B, TACSTD2, FADS3, MTUS1, ENAH, KLF6, YBX3, PPL, GSTA1, DKK1,
PNN, CCN2, EPS8L2, KRT17, CASP2, GADD45A, CLDN1, KRT16, HSPA1A, RGCC, FGG, C3, POLR2D, HOXC6, MCM2, NAV2, CD55, WEE1, CRYAB, ADCY1, RAD23B, RNF128, GABRP, DYNLL1, TFPI2,
MTCL1, PRNP, AMDHD2, NBPF10, VTCN1, PAX5, DNAJA1, NVL, UXT, GOLGA8A, SERINC1, DDX21, TMPRSS11E, COL15A1, DNAJA3, PITX1, GPNMB, SGK1, SLC6A14, JAK1, RBMS1, TCP1, CD19, KRT14, TPD52L1,
AHNAK, EIF5B, MCL1, PKD1P1, PKP1, APOH, AMOTL2, SWAP70, PPP1R15A, LIMA1, GPR87, SFTPB, SAA4, ANGPTL4, PLK2, HIP1R, DSG3, PXDN, IPO7, CA12, ZDHHC11, CDC37, FNDC3B, MGLL, ZNF281,
HSPH1, CLIP1, GLUL, EIF6, AKAP9, BTF3P11, KRT7, SRRM2, SPRR1B, SERPING1, RAB25, NEFM, IL1RN, RPL10, HSPA4, BCL2L2, MMP14, METAP2, EZR, DUSP1, RHCG, LUM, DRAM1, EMP1, LAMB1,
PDAP1, LAMB3, MAOA, KRT6A, MYC, NPIPA1, ZBTB35, PILRB, MAN1A1, APOA2, PSG5, DNMT1, FGA, PPP1R1A, MVP, MLXIP, CIAO3, FHOD3, ESRP2, PLS3, KLF4, SPRR3, C4BPA, MAP7, SPRR1A,
NDRG1, IGHMBP2, RTN4, SETD5, LYN, CTSA, RAB7A, PRSS8, APOB, DDX3X, ALB, KRT6B, AHSG, GSE1, TIMP3, PRKCD, DUSP5, SCD5, SDC2, MBD1, RGS16, STC2, CYP11A1, FN1, RAB3GAP2,
FUS, STK39, ORM1, GNA11, LPP, AP3D1, SERPINA5, PTPRM, NCK1, HSPB8, TSPO, PON3, PPP2CB, POSTN, CLTB, RBPMS, PAM, BAG1, TGFBR2, ASPN, FARP1, APOA1, RANBP2, TBC1D9, BLNK,
HSP90AA1, FLNA, UTRN, TP53BP2, HSPA5, KRT23, TIMM22, PUM3, ST3GAL1, VTN, CD164, IGF2BP3, LRRFIP1, IPO13, HIRA, HSPA4L, RSRC2, TMEM43, SFRP1, NSUN5P1, IGFBP5, DNAJC2, ENTREP1, EFNA1, CYP21A2,
C4BPB, VPREB3, CDIP1, BRD4, C1orf56, PDE4DIP, COPB2, F3, ZNF750, PMM1, TCERG1, ANGPT1, SLC39A14, CCDC86, SHC1, DNAJB2, FAM3C, ACVR1B, P3H2, SFTPA2, STAT6, HNRNPA1, COBLL1, APOD, LUC7L

Link: https://ncbi.nlm.nih.gov/gene/169026
